CPC009 PC3 6H-wortmannin-10.0
Homo sapiens, Enrichr library LINCS L1000 Chem Pert

Set type: genes differentially expressed after treatment with a drug or compound
Resource: https://clue.io/

Up-regulated or higher (70):
- ACAA2 (acetyl-CoA acyltransferase 2)
- ACTB (actin beta)
- AP2S1 (adaptor related protein complex 2 subunit sigma 1)
- APOE (apolipoprotein E)
- ARHGEF15 (Rho guanine nucleotide exchange factor 15)
- ATF1 (activating transcription factor 1)
- ATP1A1 (ATPase Na+/K+ transporting subunit alpha 1)
- ATP2B1 (ATPase plasma membrane Ca2+ transporting 1)
- ATP2C1 (ATPase secretory pathway Ca2+ transporting 1)
- ATXN2L (ataxin 2 like)
- BAZ2B (bromodomain adjacent to zinc finger domain 2B)
- BHLHE40 (basic helix-loop-helix family member e40)
- C1QA (complement C1q A chain)
- C1QB (complement C1q B chain)
- C6orf15 (chromosome 6 open reading frame 15)
- CAPN10 (calpain 10)
- CARMIL1 (capping protein regulator and myosin 1 linker 1)
- CCDC106 (coiled-coil domain containing 106)
- CCR9 (C-C motif chemokine receptor 9)
- CEP72 (centrosomal protein 72)
- CHD4 (chromodomain helicase DNA binding protein 4)
- CHMP1B (charged multivesicular body protein 1B)
- CHRNG (cholinergic receptor nicotinic gamma subunit)
- CLN8 (CLN8 transmembrane ER and ERGIC protein)
- CNPY2 (canopy FGF signaling regulator 2)
- COCH (cochlin)
- COL10A1 (collagen type X alpha 1 chain)
- COL16A1 (collagen type XVI alpha 1 chain)
- COL1A1 (collagen type I alpha 1 chain)
- CORO1A (coronin 1A)
- CRAT (carnitine O-acetyltransferase)
- CROCCP3 (CROCC pseudogene 3)
- CSNK1G1 (casein kinase 1 gamma 1)
- CSTF2 (cleavage stimulation factor subunit 2)
- CYP2C9 (cytochrome P450 family 2 subfamily C member 9)
- DUSP22 (dual specificity phosphatase 22)
- EDA (ectodysplasin A)
- EID1 (EP300 interacting inhibitor of differentiation 1)
- EPHA3 (EPH receptor A3)
- EPS8L1 (EPS8 signaling adaptor L1)
- FBXW10B (F-box and WD repeat domain containing 10B)
- FOXC2 (forkhead box C2)
- FOXRED2 (FAD dependent oxidoreductase domain containing 2)
- FSTL3 (follistatin like 3)
- GSDME (gasdermin E)
- GTF2IRD1 (GTF2I repeat domain containing 1)
- HNRNPH3 (heterogeneous nuclear ribonucleoprotein H3)
- HSD17B11 (hydroxysteroid 17-beta dehydrogenase 11)
- IL17RC (interleukin 17 receptor C)
- IRS4 (insulin receptor substrate 4)
- ITGBL1 (integrin subunit beta like 1)
- JPT2 (Jupiter microtubule associated homolog 2)
- LAP3 (leucine aminopeptidase 3)
- LEPR (leptin receptor)
- NFATC3 (nuclear factor of activated T cells 3)
- NOS3 (nitric oxide synthase 3)
- NPAS1 (neuronal PAS domain protein 1)
- PSMD9 (proteasome 26S subunit, non-ATPase 9)
- PTK2B (protein tyrosine kinase 2 beta)
- PUF60 (poly(U) binding splicing factor 60)
- RAP1GAP (RAP1 GTPase activating protein)
- SNX6 (sorting nexin 6)
- SORBS3 (sorbin and SH3 domain containing 3)
- STUM (stum, mechanosensory transduction mediator homolog)
- TBXA2R (thromboxane A2 receptor)
- TFDP1 (transcription factor Dp-1)
- UBE2C (ubiquitin conjugating enzyme E2 C)
- UBR5 (ubiquitin protein ligase E3 component n-recognin 5)
- VAV3 (vav guanine nucleotide exchange factor 3)
- VIPAS39 (VPS33B interacting protein, apical-basolateral polarity regulator, spe-39 homolog)

Down-regulated or lower (32):
COBLL1, DFFB, EED, ATXN1, CENPC, C2CD2, CNIH1, GRK3, GDI2, SMC4, DICER1, ATP8B4, ERCC5, ARL1, PLP1, JMJD7, PLS3, DHRS2, HAUS7, ABCC6, GAS7, TIMM9, ASB1, CHD7, GABRR2,
GAD1, TDRD3, STAT5B, ANKHD1, CD86, HROB, COPB2
